# GSE235605,GSE235701 0 V 1 ENASIDENIB HUMAN

Organism: Homo sapiens
Source: Enrichr library RummaGEO DrugPerturbations 2025
Set type: genes differentially expressed after treatment with a drug or compound
Resource: https://rummageo.com/

Up-regulated or higher (651):
SLC6A15, GNPDA1, ZDHHC4, NFASC, CRACD, SLC25A43, PPM1L, PCDH1, TRAPPC9, RPL35A, ZBED3, XYLB, WDR19, GLG1, SNX18, UBXN1, RPLP2, ANK2, RSAD1, MAN2A2, CTC1, ZEB2, ADAM23, EEF2, EEF1A1,
AP1AR, NCOA7, RPL9, RPS3A, TMED4, CDC25B, R3HDM1, ENDOD1, TMEM150A, DOP1B, PM20D1, ABI3BP, RPL38, KIAA0319L, TIMM44, TUBB2A, NIBAN1, IL20RB, PRKG1, VAT1, CCNI, PYGL, CLCN5, ACD, RPS4X,
CIZ1, RNF20, ENC1, PATZ1, MORN4, ITGA11, H1-0, FBXO17, HRK, NARS1, MT1X, FAM162A, CEBPG, SLC6A9, MAPK8IP1, CHMP1B, SLC16A9, TAF12, EIF4EBP1, CTSL, RPL10A, AVEN, DSEL, REXO2, GMDS,
KIZ, WARS1, RPL34, SBF2, DALRD3, TCEA1, KLHL12, GTPBP2, ITGA3, LAPTM4A, YARS1, APBB2, PPT1, ARMCX2, USP25, RSL24D1, EPRS1, CEP290, HEXA, GTF3C3, HSPA1A, CPEB1, RBCK1, RTN4, HEMK2,
ATP2B1, PHYH, RPS8, HSPA1B, TNNC1, NUDCD3, WDR35, NFE2L1, LTBR, SLC44A2, TMEM53, ABRAXAS1, RPF2, CAMKK2, TUBB2B, NPM3, OS9, ZFAND3, PDE1C, PLD2, UBE2E3, SLC2A3, MFAP4, ERICH2, FIBIN,
TRMT112, ID4, ALPK1, LAMC1, MXI1, BHLHE41, INPP5E, SPIRE1, EPHX2, TM7SF3, PTPN11, BLVRA, MEX3B, EIF3A, EIF2S2, RPS26, SULF1, RPL31, HEBP2, MAN1B1, IARS1, EPB41, PACS2, LZTR1, EPAS1,
EFEMP1, EIF3L, CARS1, DYNC2LI1, MMP15, ARMC9, SEL1L, IDH1, TRIB3, ARHGAP26, CMKLR2, PRKCSH, TTLL1, PPM1M, RPL26, BBS1, SET, PSAT1, VLDLR, ATF4, AFF3, DYNC1LI2, SPATS2, FBL, ESYT2,
PPCS, ANXA7, RPL7A, CAMLG, UBXN2B, MATN2, S1PR1, RPL28, CROCC, RPS3, CAMK2D, CCND2, FN1, KDM7A, MBTPS1, KLF4, ZNF25, DDX50, LOC102724560, CHD4, RPL41, CPNE1, CORO2B, RPL12, EIF4B,
RPL13A, SFTPA2, RMND1, CZIB, LPCAT1, NACA, ATF6B, LGALS3, LYRM9, TP53, CYP4V2, B4GALT5, ITGB3BP, DSE, P3H3, RALGDS, PLCB1, XPOT, UPF3A, RPAP2, CERCAM, COPG2, THBS3, AGTPBP1, HECTD3,
RUFY1, CC2D1B, LARP6, PCYOX1, VAMP2, RPL30, AARSD1, DDIT4, SINHCAF, DPCD, NUPR1, TBC1D5, RBKS, ST6GAL1, HNRNPU, COG5, PTPRS, WASHC5, CD99L2, DNAI4, KDM4A, TSC2, ZNF281, LARS1, NAXE,
RPL18, LDAF1, AKR1A1, PFDN5, ACBD6, GSDME, SCG2, IMPACT, YBX3, VPS11, SIPA1L1, XPC, RPS6, MICA, RPS18, RPL29, TRIM14, STIMATE, DOK6, NEK4, ERN1, SLC8B1, EML4, FAM220A, RPS12,
MACROD2, SNN, NARS2, FOXD1, CEBPB, RPL7, ZNF768, HERPUD1, AMZ2, KMT5A, NADK2, KYNU, NEBL, RGL2, KIF1C, IGF2R, RAB32, DDR2, ERP29, SH3BP5, MCRIP1, KCNH1, KLF6, RNF187, NME3,
GNS, LRRC27, PIP4K2C, PAPPA2, RPS10, RHOT1, EIF4A2, CEP104, RPRD1A, PACS1, ARHGEF2, SPG21, NNMT, SLC41A3, COL15A1, ACTR1B, RAB39B, GTF2H3, SESN2, ERMARD, TGIF1, AARS1, GPCPD1, TRIM4, NRDC,
EIF1, CSTPP1, RPL3, NEFL, OGT, BCAS2, ASNS, SLC35D2, TMSB10, OSBPL6, CFAP263, TMEM43, RPL23, CYSTM1, RPS13, FRA10AC1, RTRAF, NUB1, PLA2G12A, PPP1R10, TENM2, APEX1, GFPT2, STEAP3, OSBPL10,
ZNF496, RPS17, RPS23, RILPL1, TRIM44, MTHFD2, NPHP1, RPL4, PLSCR3, PHB2, CCPG1, PEX5, RUNX1T1, ABHD14B, LDB2, GTF2IRD2B, RNASEH1, MTHFD1L, ARRDC3, EIF4EBP3, UBE2D4, TENT5A, HLCS, CAMTA2, DNAL4,
CFAP36, GPC6, CDKN2B, ESYT1, CASC3, NCOR2, GPT2, PRKAG1, ANAPC16, CLTCL1, OLA1, RHBDF2, HMGN1, INTS10, HTATSF1, SLC30A1, RPL37A, ASAH1, PYCR1, DCAKD, MARS1, RHBDD1, SCN9A, RIOX2, RPL19,
EXT2, AKNA, BSN, PRNP, PPA1, ATXN2L, GPBP1L1, MKNK2, RCN1, APP, SOCS3, PPFIBP1, ABLIM3, SYT1, EHBP1, E2F5, GID4, MPV17, IFT52, SLC2A4RG, ZCCHC3, TTC12, ALDH1L2, IFT57, KCTD15,
RTN3, COQ5, PCBP2, SNX2, MYC, PPA2, COLGALT1, ZFYVE26, SARS1, PSPH, LTA4H, PRRC2B, MAP1LC3B, SLC44A1, KDM1B, POGLUT1, GSTK1, GALNT15, DPH5, CNOT12, HYPK, PCNX2, BCHE, GABARAP, TIMP3,
SLC6A8, PABPC4, DVL2, IFI16, HOXD9, TMEFF2, ASAP3, LONRF1, GATAD1, GALNT11, PTPRG, TTL, METAP2, ANXA1, TRIM36, C2orf68, INTS15, HSP90AB1, NAMPT, MANBA, CLIP2, ZMAT2, PRMT2, NOTCH2NLB, CTSD,
FBXL14, EIF3E, PHGDH, RPS27, BTG1, H6PD, OSMR, PGAP1, SLC7A11, RPL14, NFKBIZ, ZNF592, AHR, PGAP3, TAF10, RPS24, SLC38A1, RPS14, NOMO3, HOXD8, WDR74, ZNF804A, TTC19, RPS27A, ADH5,
RNF139, EXOC7, SLFN5, SNAI2, R3HDM2, VEGFC, POLR2G, RETREG2, ADM2, RPL32, TAF15, MIOS, TARS1, LHPP, EIF3C, PLBD2, DYRK3, RNF41, DZIP1, PCK2, RAB27B, MIA3, IFT140, RPL27, RABL2B,
RPL27A, MT1E, GLB1, CTSB, TMEM231, LPCAT4, SMIM19, TMEM254, TMEM120A, DNASE2, HMGCL, MRPL13, RPS4Y1, SBSN, KCNG1, NEK9, ASCC1, NMRK1, ZRANB3, PNMA1, PLCD1, RPL5, SMYD3, RPL23A, ZBTB47,
DCAF10, MKRN2, HDAC6, ABITRAM, GRAMD4, FAM219B, MED12, MMAB, DLX5, ATXN7L3B, ANP32B, PRDM4, RPP40, RPL15, ATRAID, USP28, KCTD2, SEMA4F, EXOC4, CRYBG1, DOK7, BCAT1, GOLM1, RPL17-C18orf32, GCNT1,
NRSN2, PHC1, TP53BP1, TSEN15, TMLHE, LMO4, XBP1, STAC, PPM1E, TINF2, SHMT2, PRKD2, IMPDH2, STRIP2, GCC1, ARMC10, RPL36, NR2F2, PABPC1, VPS35L, INO80B, TBX15, KYAT3, MID1IP1, CHID1,
CDH13, LURAP1L, ZHX2, BCL2, METAP1, MAZ, PPP1R3C, PCLO, STX8, AFF2, NCBP2, SYBU, BRD2, GMNN, TOP1MT, KLF11, ZFP90, FAM110B, PHYKPL, RALA, ATP13A2, RPL37, BEND6, TCTN1, DARS1,
JDP2, QTMAN, SV2A, RSPO3, TES, MMP12, RPL39, TLCD2, NOP53, DYNLL2, TPT1, GGA3, RNF130, JMY, LAMP1, RPS15A, GARS1, EIF3F, SNX6, OXA1L, RACK1, NPTXR, SPG11, CLCN3, EGFL7,
GPD1L

Down-regulated or lower (1268):
ZFTA, ACSL5, PARP4, CHD6, MAFF, NIPAL3, ANKRD52, TJP2, KRTAP4-12, FKBP1A, DLL4, PALMD, DBF4B, WWC2, SFXN5, ESAM, TIAM1, TRAM2, PCDHGC3, NMT2, DESI2, SNRPD3, F2R, MITF, B3GAT2,
AP5M1, TRMU, NCAPD2, NXPH3, FAM171A1, KIAA1549L, RAET1E, RABGEF1, IFNGR2, ASAP1, SNCB, SUGP2, RAB11FIP4, LTF, CHD3, ZNF776, BDNF, HNRNPA2B1, DPY19L1, ALPK2, TGFBI, ST8SIA5, UBE2L3, MBOAT1, NEK10,
PTPRK, KANK1, IL22RA1, HOPX, CXCL8, KIAA0513, PMP22, SLC39A7, CCDC137, FEN1, SLC4A4, DNAJC22, CLEC12A, PNN, KCNS2, VIT, HTR1D, MYOZ1, SUSD4, SPRY4, KRT4, NUAK2, LCOR, SLC38A2, AXIN2,
EZH2, BAG5, C2CD2, ATXN10, CTNNAL1, GTSE1, IL1R1, ADD3, BMP4, NKD2, EMSY, DRD1, DNAJC3, RETSAT, ATP5F1B, COX6C, LDLRAD4, PAG1, SIX1, CYBRD1, BMERB1, CCN2, TRA2B, PREX2, KIAA0040,
SIRPA, ABI2, GPR68, CDKN2D, C12orf75, AKAP12, MC1R, HOOK2, SSH1, GDF6, PTPRE, REPS1, EED, AHRR, FRMD4A, RAI2, DNMBP, B4GALT4, NFATC2IP, CYB5B, PROK1, CHRNA6, ZFPM2, RBM12, GRIN2A,
FBXO5, LAMB1, TFAP2A, PRPS1L1, RELT, NAA40, ZDHHC22, CHRM2, CACNA1E, RASL11A, HOOK3, LGI1, PDLIM1, RHBDL2, CARHSP1, APOBEC3B, SYNM, INSYN2B, BUB1B, ZC3H12C, RAD21, ASXL1, SCARA5, TMX3, BMP2,
MYL9, SLC6A6, SRP14, CALB2, ODAD3, CA12, PICALM, MAMLD1, TFPI2, PRKCH, DIAPH1, CMKLR1, NOG, SMAD3, FABP4, SPOCD1, WNT5B, ADCY9, GTF2H2C, ESCO2, WDFY1, H2AZ2, SLC35D1, WNT5A, MEGF10,
LPAR1, CORO1C, SHISAL1, MECP2, PRSS23, COL13A1, ANK1, CRABP2, CHL1, SFXN1, ABTB3, ABHD15, ST3GAL5, SYNPO2L, OR51E2, USP9Y, IL34, TAS1R1, GORASP1, NCAPD3, RAB11FIP1, BAG4, PLCXD1, TNS3, NEURL1B,
DRAM1, RIN2, STAMBPL1, SDHA, LGR5, IL17RE, CEP97, BRIX1, TNFRSF21, NXPE2, WFDC1, BANK1, ZNF101, GPRIN1, TRHDE, RERE, ANKRD13C, C1QTNF2, DHFR, SAR1B, CCBE1, SCN5A, NETO1, LHFPL2, AZIN1,
FAM135B, VAV3, ACAD10, ZC3H7A, SPAG5, IL16, AOX1, GPR4, PRPF38B, RTL3, TNFRSF11B, PCDHGA8, GMEB2, CDKN2C, SOAT2, FRYL, RGS4, HS6ST1, PXYLP1, FBXL16, TSPAN1, ADAMTS1, SLC9A3, SNX9, SPATS2L,
UNKL, RMI1, LRP12, MYPN, CATSPER1, P3H2, ZIC2, APOBEC3C, DLX3, KBTBD2, RFTN1, PHF13, LMO2, TACC1, JPT2, DENND1B, DHTKD1, ANO4, MGLL, ARHGDIB, SLITRK2, SHCBP1, CYP27C1, CCDC9B, ARK2N,
CEMIP2, CCDC80, LCE2A, CXCL10, SLC12A7, PTGS1, DUSP28, GAD1, HR, SIPA1L2, CCL26, OXTR, GDF7, GNG11, TMEM59, CYP1A1, TNFAIP2, JPH2, DDI2, USP37, PDPN, MYLK, MSX2, GLP2R, RARB,
ELOF1, HIPK3, PCDHGA6, CYGB, SLC16A2, CHURC1-FNTB, SQOR, MLLT3, MTMR7, MCM6, NUDT3, MEF2A, TAFA3, GBX2, GJA5, ADGRG6, CLEC1B, SPATA13, SPHK1, CD109, IL1B, POLH, KRT80, ECT2, ADRA1D,
MGAT5, TNFRSF8, INMT, CTXND1, TNFRSF11A, RET, OAT, COA1, FMN2, ZNF530, OLFM1, ACKR4, SCML1, LUZP1, TBC1D15, RMDN2, SGCA, CA5B, CAV1, DAB2IP, IL7R, FOXF1, PLPP3, ATOX1, HHIP,
IGFBP1, AOPEP, CD44, PDXK, KIF11, SLC34A2, HTR7, ZNF704, IL6R, RAB15, DOCK4, ANKRD9, SCUBE3, TIPARP, RRM2, KIAA1217, LRRC3, COX20, ANO1, KRTAP1-5, NUAK1, DZIP1L, CASTOR1, SYNC, TBXAS1,
PPM1D, SGO2, ZBTB1, KRTAP2-3, ACAN, RIBC2, MRPL44, TMEM132B, SLC8A1, ST6GALNAC5, FAM111B, MACROH2A2, SUSD2, HAS3, IGF2BP3, FMNL1, NPAT, IL18BP, TGFBR2, RNF152, TRPM8, DUS4L-BCAP29, ZNF267, ARHGEF19, DCAF7,
PYDC1, RIPOR3, ATP8B3, COX7B, NLGN4X, DERA, SOX6, KDR, GRIA3, ABCG2, UHRF1, SSR2, BMP7, RFWD3, GNG12, XYLT1, EPHA5, EPB41L3, SNX29, TRIP12, UBR7, CD9, CROT, GINS3, MYOF,
MTUS1, NUP50, CEND1, TPM4, HSPA2, IQGAP2, KSR2, AP2S1, CBR3, VIPR1, DHX34, SLC5A3, TACC3, GREM2, ZBED2, HLA-E, THBS1, PCDHB8, GMFG, PRRX2, FANCL, BTN2A1, PDE8B, TSPAN9, S100Z,
IL17RA, ITGAE, MARCHF4, HS3ST5, MKI67, MYBL2, PKD1L2, ART3, PGM3, CD59, STAG2, ECM1, SLC25A20, AMH, KCNK6, PSD3, RGS22, RHOBTB3, CLEC3A, EIF4E, SNX14, CA8, KLHL38, PCSK6, AJAP1,
UBASH3B, P2RY1, FGF5, TP53I11, KRT7, KALRN, POMK, TMEM158, NDRG3, ACVRL1, BRK1, SLC17A3, MAP3K14, ADAM9, ADAMTS3, MSRA, ANKRD13A, ITGAM, WEE1, CNIH2, TEAD2, ITIH5, SYTL3, GPR176, SCNN1A,
VSIG1, SEC14L2, ABCB1, S100A13, DENND2A, PCDHGB4, F2RL1, DNM3, RGCC, KCTD7, DGKI, SLC24A3, ZNF263, ZFYVE27, PKP3, MICAL2, RWDD2A, NPTX1, FBN1, KRT79, PCDHGB2, RASSF7, ST3GAL1, GINS2, SH3BGRL2,
SGK3, ATP5MC3, ADAMTS14, DOK7, SZRD1, MPP2, CAVIN1, PXMP2, FTSJ3, MTRFR, ELF4, TRMT2B, RNF114, DEF6, TIAM2, NUSAP1, COL1A1, KDM5C, RHOBTB2, REEP1, KIFC3, FGD4, WNT7B, DAD1, NFKB2,
TBC1D8B, KCTD9, DNAJB6, COL17A1, RAB31, R3HCC1L, KIAA1755, GLIS3, ADAMTS19, SLCO2A1, GLI2, TPRA1, PSG5, ALK, IFI30, HDAC9, CDC42SE1, KRT13, PLEKHA5, CASP3, ARHGAP27, CAMK4, IL4R, RFX5, FZD7,
RNF121, LNX1, KRT40, SCN4B, CCNE2, KRTAP4-8, EMP2, USP1, PRSS12, PFKFB3, NKX3-1, RPTOR, SEC24D, NCEH1, CYP2S1, C1QTNF5, ANKH, ACAD11, PMEPA1, VKORC1L1, ANTXR2, SECTM1, CERK, GCNT2, CYB5R2,
KRTAP3-1, FHL2, FIP1L1, FRMPD3, DNM1, CACNA1G, GPR137B, RASSF2, EXT1, CACNA2D3, PLCXD2, TXNIP, EIF5, MSI2, OGDHL, RECQL, SEMA4D, SH3BP4, SH3D19, SHISA2, SLC14A1, ZNF608, LAMP5, DHRS3, PTMA,
BFSP1, NEXN, TMX4, COL22A1, TFPI, CDK1, SFPQ, SYNGR3, AREG, CCDC88B, PLCH1, NF2, TRAFD1, ZFP91, SERINC5, MST1R, HUNK, ZDHHC23, ANKRD44, TSPAN12, PCNA, GKN1, STC1, ARCN1, KANTR,
SPDL1, GGT1, DUSP14, MMP1, ANAPC15, CRY1, CASP7, RTP3, PXDN, ADGRE5, ARPC4-TTLL3, PHACTR2, LRRC8C, CHST6, SLC39A8, ARRB1, TSHZ1, HMMR, KRTAP1-3, AMPD3, PKNOX2, MGME1, CYP19A1, CPEB3, IRAG1,
PLEKHG4, NTF3, PRKAA1, ARID5B, CDPF1, RPS6KA5, STK26, MDM2, RAI1, TRPA1, HDAC1, PHLDB3, CSF2, IRF2BPL, ROCK2, ARHGAP18, HERC4, PPARGC1A, AHCYL1, RGS9BP, ETS2, SMAD5, LNX2, FARP1, LDHA,
RCOR2, SMG9, DENND2B, PLEKHG2, RNASEH2C, PDHX, ISM1, RNF19B, ETV4, AIF1L, ATP5F1A, MYOCD, SYTL5, PENK, DRGX, TRPV4, FGFBP2, GREM1, PALLD, DCAF6, TLR6, MEF2C, DCHS2, FST, FCMR,
PSTPIP2, CDH6, ABHD17C, SERPINA6, DBNDD1, GPC4, MMP13, SH3BP1, RHOU, PLPP4, ZHX3, ACSL1, FZD4, PLAGL1, RASD1, KCTD10, TAF7, CHST1, SERPINE1, LRRC8A, NEURL1, DPP8, CYP26B1, MEGF9, KCNB1,
ANLN, APELA, KCND3, CD83, PPP4R1, E2F8, SRSF7, KPRP, HRH2, FGF1, ATP5F1C, ATP6V1C1, NAV1, NACC2, FAM133B, PTGS2, GDA, BARD1, COPS8, RBL1, ATL3, DAAM2, PRDM8, DPY19L3, GLIPR1,
FMNL3, RAB37, PDGFRA, ASB1, OCA2, MN1, GREB1L, IL6ST, CRIM1, DONSON, MXRA7, GRK3, MPP4, NKD1, CD96, TNFRSF1B, SCN3A, CAB39, DDB2, TPPP, CHORDC1, AP5B1, RFLNB, GPR12, RBM14-RBM4,
PLAT, TSTD1, CELSR2, KRR1, TEAD1, CORO6, TNIP1, CDCP1, APAF1, ANO7, HJURP, TPGS1, CENPI, LYPD1, TACR1, TSLIG3A, POGLUT3, NCKAP5, LRRC59, WWC1, KATNAL2, DOCK2, EDN1, HIPK2, SCAF11,
CSGALNACT2, SLBP, PSORS1C1, CTHRC1, HS3ST3B1, TGFA, KRTAP4-9, JMJD6, CENPL, PSG8, GPR3, PYCARD, MCM4, GPRC5C, TXNDC11, PARP8, SLC27A6, SKA3, DENND3, RNF182, MYBL1, TMEM200B, TP73, LIF, ADSS1,
FBXO43, LETM2, SALL1, CEP19, SLAMF8, PIK3CA, SH2D5, ACHE, SMC1A, ADAMTS12, CNN2, TTC7A, MICB, CALM2, NES, PEX5L, CFAP251, FOXP1, TBC1D8, SACS, AVPR1A, PTPRJ, RBP4, NCBP3, ATP5MG,
DCHS1, CEP152, ATOH8, TLR5, OTULINL, SIM2, CLASP1, CDC42EP3, ADGRB1, NHSL1, DCLRE1C, FBXO15, INSC, RUNX1, SHROOM3, KAT2B, SLC38A1, PCDHGB5, BRIP1, SEMA5B, ZNF217, MAMSTR, KDELR3, TMEM204, PHLDA1,
CPPED1, PHTF2, DSTN, HECW2, OLR1, APLP1, ATCAY, ZNF772, ISOC1, CASP8AP2, MARCHF7, EPHB2, ABAT, MANF, TMEM171, TRIO, KRT34, KRTAP1-1, BDKRB2, ITGA1, SCUBE1, GMIP, SOST, NUDT19, SHANK1,
LCP2, SMIM29, STOX2, ITPRID2, ZNF398, SPTB, COL4A3, PSG7, TRABD2B, RPS6KA6, SLC7A6, UBE2T, FAM111A, RAB33B, BMF, RANGAP1, ADAM19, CSRP2, GINS4, ARNT2, CCDC14, WDFY4, ZBED1, CD7, EXOC3,
DLX4, STIM2, USP2, CPED1, SNED1, GSTM3, LIMCH1, MCM10, ZNF551, H1-2, GALNT5, TSPYL2, NPLOC4, MCTP2, FREM2, ALDH1A1, MTSS1, PIAS2, GALNTL6, ANKRD12, PRRG1, STK17B, NKX2-1, RBPJ, HS6ST3,
SPRED2, KCNJ2, NAV3, CCND3, ATP8B1, VSTM4, LIX1, MTAP, HSD17B2, PHLDB1, LRRC15, PHOSPHO1, C17orf67, TMF1, SH2B3, BOC, TARS3, MAT2A, FAM43A, CD163L1, SYNJ2, GRK5, DOK3, DHX58, C16orf89,
TUBA4A, PSG3, SHC4, ANKRD65, MRPS22, HNRNPD, MFSD1, S100A2, RAD51AP1, ACP3, ARHGAP9, SERPINB2, MFSD11, CMIP, ZNF134, TLE3, SIGLEC15, PLPPR4, IL24, JCAD, PRADC1, FBN2, DGKE, CP, COL6A3,
VCL, E2F2, TFAP2C, SRRT, MAP3K7CL, LIMD1, PPFIA3, GRPR, DNAH5, UCN2, ITGA8, CAP1, AGO2, KCNF1, PGAM4, CNOT9, SLC12A2, SLC35F3, SLC12A8, GPD2, BPIFC, PRELP, PXMP4, SMURF2, MOSPD1,
SLC26A6, HRCT1, JCHAIN, VGLL4, SLC25A45, ARHGAP10, SLC36A1, TEX15, TRMT9B, CACNA1H, SLC12A4, COLEC10, MASP1, ZWINT, ATP9A, CLTB, HCN2, HSBP1L1, RCAN2, PIANP, SLC4A7, LRRC2, TNK1, MALSU1, SRGAP1,
LPXN, TCAF2, APPL2, RAMP1, CYLD, CCP110, CNST, ERLN, SYNCRIP, MFSD2A, ATP2A2, HSD17B7, PRR5L, PFKP, DNMT3B, LYN, SPNS2, NUDT13, APCDD1, LY6K, TMEM86B, IL27RA, TRPV2, FNDC5, RNF168,
NRG1, ZSWIM4, RNASE3, SNRPA1, AK5, ELAPOR1, COX16, TCTA, SERPINB7, TRPM2, ASB6, FGFBP1, ANXA11, CARD10, ATAD2, ARHGEF37, AKNAD1, SEPTIN11, TMEM63C, IKBIP, CMC2, FAF2, DNAH2, EDNRB, BIRC2,
NUDCD1, ALS2CL, ALDH6A1, SRRM3, B3GLCT, P2RX7, RAB3B, CXCR6, SCIN, CDK6, CD82, STC2, NDC80, RAPGEF3, AOC2, MYO10, CSF1, PSPC1, ADAMTS18, DHX15, RACGAP1, HCCS, MALT1, LMO7, NUDT5,
CREG2, DNAAF3, DLC1, SURF4, CX3CL1, GAREM2, RASGRP3, GJD3, DPF1, PAPOLA, PMM2, CSRNP1, FCRLA, CENPP, KRT15, EEF1A2, KCNC4, SHOX, SVEP1, PRDM15, DNPEP, NEDD4, OLFML2B, DDX46, CDK2,
ADAMTS5, FYN, MAPRE2, IGF1R, MAPK10, HSBP1, COLEC12, UMODL1, GIPR, TMEM164, PLEKHA6, KIFC1, MTFR2, SWAP70, WLS, SCFD2, TACC2, RASSF1, ITGA2, GPRC5B, SLC17A5, SRSF3, ASF1B, SKA2, ZBTB21,
PLA2G4A, GPR137C, DAPK2, DIO3, ADIRF, ZNF789, MPPED1, ARHGAP25, CENPO, SHANK2, PDPK1, CADM1, METTL21A, LOC100996750, ETS1, MYH15, LTBP4, ADGRA3, ADRA2A, AURKA, NHSL3, TMPO, STOM, ABCC4, FUS,
SLC46A1, SORT1, DKK2, LZTS1, RBMS2, FAM13B, IDH2, PSG4, CDC14A, KIT, ANXA6, ARMH3, NRGN, ARHGEF28, FAM107B, SCARB1, TMEM97, LOXL3, SH3TC2, TBX2, STING1, ABTB1, CTR9, MAP4K5, ZNF75A,
COPB1, CEMIP, LPAR3, PLAU, FGFR3, NDRG2, PORCN, ATP13A3, PPFIBP2, MAP2K3, TM4SF1, COPB2, PLS3, GRAMD1B, PKIG, EFHD1, IGFBP3, ITGA4

Study: GSE235605, GSE235701
